Organism: Homo sapiens
Source: CM4AI KOLF21J CRISPRi Gene Perturbation Atlas, Harmonizome

Up-regulated genes (208):
AASDHPPT, ABCA4, ABCB11, ACAA1, ACOT12, ACSM6, ADAM29, ADGRD1, ADH1A, AHCYL2, ALLC, ALOXE3, ANKRD20A1, AQP10, ARL14EPL, ATP13A4, ATP2B3, ATP8B1, BMP5, BRICD5, C1QL2, C2CD4D, CALY, CAPSL, CARMIL3,
CCDC175, CCDC27, CCNA1, CD226, CEBPA, CFAP107, CFAP299, CFC1, CHRNA1, CLCA4, CLCNKA, COL15A1, COL19A1, CORO6, CPLANE2, CRIP1, CSMD3, DAGLA, DBH, DIPK2B, DNAJC21, DNAJC3, DPPA2, DRC5, DYNAP,
DYNLT2B, EDAR, EDN1, EEF1AKMT4, EFCAB13, EIF5A, EMX2, EPPIN, ERAP2, ERAS, ERVV-1, FAIM2, FCHSD1, FER1L6, FGF23, FMO2, FOXC2, FRG2C, FYB2, GALNT11, GALP, GARIN1A, GCKR, GLP2R, GNG8,
GPAM, GPR85, GRK7, GRP, GSDMA, HCRTR2, HHEX, HMBS, HNF1B, HPR, IGF2R, IGSF5, IHH, IL1RAPL1, INPP5F, INTS15, ITPRID1, IZUMO4, JAML, KLF1, KLK7, LCNL1, LILRB3, LOC124903372, LRG1,
LRRC61, LRRC73, LTB, LYL1, MAB21L3, MCRS1, MED10, MMP28, MRPL23, MS4A1, MSX1, MYL10, MYMK, MZB1, NDUFAF7, NEUROG3, NLRP6, NOD2, NOG, NUTM2B, OLFM4, OPRK1, OR4D9, OR56A4, OR56B2,
OSGIN1, OTC, PARP15, PBDC1, PCDHB10, PCDHGA4, PCDHGB3, PCDHGB4, PDE11A, PDZD9, PIK3R2, PIRT, PITHD1, POLG, POMC, POU2AF2, PPBP, PPP1CA, PPP6R1, PRB4, PRR13, PRRT1B, PSORS1C2, PSTPIP1, QNG1,
RBM15B, RHD, RNF113B, RPAP1, RSPH1, S100A2, SACK1A, SAP30BP, SBSN, SDCBP2, SERPINB7, SGCA, SLC18A1, SLC22A14, SLC22A16, SLC22A6, SLC25A34, SLC35D3, SLC39A7, SLC51B, SLFN11, SMAD5, SNN, SPDYE6, SPHKAP,
SPMIP11, STOX1, SUN2, TAS2R46, TDRD6, TEX46, TGM4, THSD8, TMEM215, TMIGD3, TMPPE, TMPRSS11D, TMPRSS11E, TMPRSS13, TMPRSS3, TRPV3, TSGA10IP, TSSK4, UBE2Q2, UBXN10, UNC13C, URGCP, USP17L7, UVSSA, VCX3B,
WFDC8, XIRP2, XPNPEP2, ZC3H12D, ZNF215, ZNF534, ZNF705A, ZNF865

Silenced gene: PKIA
